Genes Up-Regulated In Oligodendrocytes Of HD Patients Vs Control PMID32681824
Mus musculus, Enrichr library HDSigDB Mouse 2021

Study: PMID:32681824
Set type: gene signatures collected for Huntington's disease research
Resource: https://www.hdinhd.org/

Genes (334):
Abca6, Abca9, Acsbg1, Adam10, Adamtsl3, Adgrb3, Adipor2, Aebp2, Ago2, Agtpbp1, Akt3, Alcam, Aldh3a2, Amer2, Anapc16, Anln, Apold1, Arap2, Arfgef3, Arhgap17, Arhgap22, Arhgap23, Arid1b, Arid4b, Armh4,
Arrb1, Ash1l, Atg4c, Atp8a1, Atxn1, Bbs2, Bbs9, Bbx, Bcas3, Bcl2, Bcl2l1, Bok, Cab39l, Cadm1, Camk2d, Camkmt, Ccp110, Cdh20, Cdh8, Cdk17, Cdk19, Cdkal1, Cdkl1, Cep128, Cep170,
Cers4, Chordc1, Clasp1, Clip2, Clip4, Clmn, Cnot2, Cntnap4, Col18a1, Col19a1, Coro2b, Cpeb2, Cpeb3, Cpm, Cpox, Cpq, Crebbp, Crebrf, Csmd1, Ctnna1, Cux1, Dcc, Dennd1a, Deptor, Dip2b,
Dip2c, Dnajb1, Dnajb2, Dnm3, Dock10, Dock5, Dpp10, Dpyd, Dpysl5, Dst, Dyrk1a, Edil3, Efhd1, Efr3b, Ehbp1, Elf2, Elmo1, Eml2, Enox1, Epb41l2, Ephb2, Erbin, Fam171a1, Fancc, Fbxo32,
Fdft1, Fhit, Fkbp5, Fmnl2, Foxp1, Fryl, Fto, Fut9, Fxr1, Gab1, Gdap1, Gfap, Gphn, Gria4, Grid2, Grm3, Gulp1, Hdac9, Herc4, Hibch, Hmgb1, Hnrnpu, Hsp90aa1, Hspb1, Hsph1,
Igf1r, Inf2, Ino80d, Insr, Irak2, Irs2, Itga2, Itpkb, Itpr1, Jade2, Jakmip2, Jakmip3, Kansl1, Kansl1l, Kcnip3, Kcnmb4, Kctd8, Kdm4c, Kif5c, Kif6, Kirrel3, Klf9, Klhl24, Klhl3, Klhl32,
Kmt2c, L3mbtl4, Lama2, Ldlrad3, Leng8, Lgr4, Lifr, Lingo1, Lpp, Lrp1b, Lrp2, Lrrc1, Lrrn1, Lss, Magi2, Maml3, Man2a1, Map2k4, Map4k5, Mapt, Mbnl1, Med13, Megf10, Mib1, Mical3,
Mkln1, Mpdz, Mrps6, Msi2, mt-Atp6, mt-Co2, mt-Co3, mt-Cytb, mt-Nd1, mt-Nd2, mt-Nd3, mt-Nd4, mt-Nd4l, mt-Nd5, Mvb12b, Myo9b, Myrip, Nalcn, Nav2, Nbea, Ncam1, Ncam2, Ncoa7, Ndufaf6, Negr1,
Nfia, Nfib, Nfkb1, Nfkbiz, Nkain2, Nsmce2, Nt5dc1, Nufip2, P3h2, Pacs2, Papola, Papolb, Pcdh9, Pcgf5, Pcsk6, Pdk4, Pds5a, Pds5b, Pex5l, Phf21a, Phlpp1, Pias1, Piezo2, Pip4k2a, Pla2g4c,
Plcg2, Plcl1, Plpp4, Ppm1h, Ppm1k, Ppp1r9a, Prkca, Prkce, Prkd1, Prkn, Prkx, Prrc2c, Prune2, Ptges3, Ptprk, Rab30, Ralgapa2, Rangap1, Rapgef3, Rasgef1b, Rasgrf1, Rasgrp3, Reln, Rfx3, Rhobtb1,
Rhobtb3, Rnf217, Rnf220, Rps6ka5, Rtn1, Rufy3, Sash1, Sem1, Sema3c, Sema4b, Sfmbt2, Sgip1, Sgk1, Sgk3, Sh3kbp1, Sipa1l3, Slc22a23, Slc26a3, Slc27a6, Slc30a10, Slc35e3, Slc39a11, Slc44a1, Slc5a11, Slc6a15,
Smyd3, Snx24, Sobp, Sorbs1, Sorcs2, Sorl1, Sort1, Spock3, Ssbp2, Ssh2, St6galnac3, Stag1, Stip1, Synj2, Tanc1, Tbc1d5, Tcf12, Tcf4, Tcf7l2, Tcp11l2, Tiam2, Tle4, Tmcc2, Tmem117, Tmem132c,
Tmem132d, Tmtc2, Tnrc6b, Tox3, Tpd52, Tsen15, Txnip, Ube2d3, Ube2r2, Ube4b, Uhrf2, Umad1, Usp31, Usp32, Usp34, Usp47, Utp23, Vti1a, Wdfy3, Wwox, Xpo1, Xylt1, Ypel2, Zbtb16, Zbtb20,
Zbtb8os, Zcchc2, Zcchc7, Zdhhc11, Zdhhc20, Zer1, Zfand3, Zmynd8, Zswim6
